CPC006 A549 6H-ym-155-0.31
Homo sapiens, Enrichr library LINCS L1000 Chem Pert

Set type: genes differentially expressed after treatment with a drug or compound
Resource: https://clue.io/

Up-regulated or higher (92):
- ACSBG1 (acyl-CoA synthetase bubblegum family member 1)
- ACTG1 (actin gamma 1)
- ACVRL1 (activin A receptor like type 1)
- ADH5 (alcohol dehydrogenase 5 (class III), chi polypeptide)
- ADM (adrenomedullin)
- AKR1B1 (aldo-keto reductase family 1 member B)
- AMDHD2 (amidohydrolase domain containing 2)
- AP2S1 (adaptor related protein complex 2 subunit sigma 1)
- APOE (apolipoprotein E)
- AQP1 (aquaporin 1 (Colton blood group))
- ARHGAP33 (Rho GTPase activating protein 33)
- ARHGAP35 (Rho GTPase activating protein 35)
- ASRGL1 (asparaginase and isoaspartyl peptidase 1)
- ATPAF2 (ATP synthase mitochondrial F1 complex assembly factor 2)
- AURKA (aurora kinase A)
- BAP1 (BRCA1 associated deubiquitinase 1)
- BBS7 (Bardet-Biedl syndrome 7)
- BCKDK (branched chain keto acid dehydrogenase kinase)
- C11orf71 (chromosome 11 open reading frame 71)
- C5 (complement C5)
- CA4 (carbonic anhydrase 4)
- CACNG4 (calcium voltage-gated channel auxiliary subunit gamma 4)
- CACNG5 (calcium voltage-gated channel auxiliary subunit gamma 5)
- CASP1 (caspase 1)
- CCDC59 (coiled-coil domain containing 59)
- CCL25 (C-C motif chemokine ligand 25)
- CCR9 (C-C motif chemokine receptor 9)
- CD44 (CD44 molecule (IN blood group))
- CDH3 (cadherin 3)
- CDKN1B (cyclin dependent kinase inhibitor 1B)
- CEP72 (centrosomal protein 72)
- CEP76 (centrosomal protein 76)
- CHMP1B (charged multivesicular body protein 1B)
- CNPY2 (canopy FGF signaling regulator 2)
- COL1A2 (collagen type I alpha 2 chain)
- COL8A2 (collagen type VIII alpha 2 chain)
- COPZ2 (coat protein complex I subunit zeta 2)
- CPNE6 (copine 6)
- CPSF6 (cleavage and polyadenylation specific factor 6)
- CYP51A1 (cytochrome P450 family 51 subfamily A member 1)
- DDB1 (damage specific DNA binding protein 1)
- DEFB1 (defensin beta 1)
- DPT (dermatopontin)
- EN1 (engrailed homeobox 1)
- EPOR (erythropoietin receptor)
- ERG (ETS transcription factor ERG)
- ESR1 (estrogen receptor 1)
- EZH2 (enhancer of zeste 2 polycomb repressive complex 2 subunit)
- FAM149B1 (family with sequence similarity 149 member B1)
- FBXL12 (F-box and leucine rich repeat protein 12)
- FERRY3 (FERRY endosomal RAB5 effector complex subunit 3)
- FGF5 (fibroblast growth factor 5)
- G6PC2 (glucose-6-phosphatase catalytic subunit 2)
- GABRB3 (gamma-aminobutyric acid type A receptor subunit beta3)
- GJB3 (gap junction protein beta 3)
- GLP2R (glucagon like peptide 2 receptor)
- GPR22 (G protein-coupled receptor 22)
- HDAC6 (histone deacetylase 6)
- HEMK1 (HemK methyltransferase 1, mitochondrial release factors N(5)-glutamine)
- HLF (HLF transcription factor, PAR bZIP family member)
- HLTF (helicase like transcription factor)
- HNF4A (hepatocyte nuclear factor 4 alpha)
- HNF4G (hepatocyte nuclear factor 4 gamma)
- HNRNPAB (heterogeneous nuclear ribonucleoprotein A/B)
- HSD17B11 (hydroxysteroid 17-beta dehydrogenase 11)
- IGF2R (insulin like growth factor 2 receptor)
- IGFALS (insulin like growth factor binding protein acid labile subunit)
- IL22RA1 (interleukin 22 receptor subunit alpha 1)
- JPT2 (Jupiter microtubule associated homolog 2)
- KIF2C (kinesin family member 2C)
- LAMB4 (laminin subunit beta 4)
- LINC00115 (long independently transcribed non-coding RNA 115)
- MAIP1 (matrix AAA peptidase interacting protein 1)
- MNAT1 (MNAT1 component of CDK activating kinase)
- NOS3 (nitric oxide synthase 3)
- NPC1 (NPC intracellular cholesterol transporter 1)
- NPEPL1 (aminopeptidase like 1)
- NUDT7 (nudix hydrolase 7)
- PMVK (phosphomevalonate kinase)
- PPP1CC (protein phosphatase 1 catalytic subunit gamma)
- PRCP (prolylcarboxypeptidase)
- PTPRF (protein tyrosine phosphatase receptor type F)
- REEP4 (receptor accessory protein 4)
- REEP5 (receptor accessory protein 5)
- SLC5A6 (solute carrier family 5 member 6)
- SMYD3 (SET and MYND domain containing 3)
- SNCA (synuclein alpha)
- TAF4 (TATA-box binding protein associated factor 4)
- TBC1D1 (TBC1 domain family member 1)
- TCERG1 (transcription elongation regulator 1)
- TRIM13 (tripartite motif containing 13)
- UBE2C (ubiquitin conjugating enzyme E2 C)

Down-regulated or lower (64):
- TMEM230 (transmembrane protein 230)
- OXCT1 (3-oxoacid CoA-transferase 1)
- HSPH1 (heat shock protein family H (Hsp110) member 1)
- DCAF8 (DDB1 and CUL4 associated factor 8)
- APRT (adenine phosphoribosyltransferase)
- GADD45A (growth arrest and DNA damage inducible alpha)
- BLOC1S1 (biogenesis of lysosomal organelles complex 1 subunit 1)
- RECK (reversion inducing cysteine rich protein with kazal motifs)
- ARAP3 (ArfGAP with RhoGAP domain, ankyrin repeat and PH domain 3)
- CRCT1 (cysteine rich C-terminal 1)
- GFPT1 (glutamine--fructose-6-phosphate transaminase 1)
- EED (embryonic ectoderm development)
- KIAA0319L (KIAA0319 like)
- PPIE (peptidylprolyl isomerase E)
- DAXX (death domain associated protein)
- KIR3DL1 (killer cell immunoglobulin like receptor, three Ig domains and long cytoplasmic tail 1)
- PSME2 (proteasome activator subunit 2)
- GTF2E2 (general transcription factor IIE subunit 2)
- ACAA1 (acetyl-CoA acyltransferase 1)
- DNAJB6 (DnaJ heat shock protein family (Hsp40) member B6)
- CNIH1 (cornichon family member 1)
- STAT3 (signal transducer and activator of transcription 3)
- KPLCE (KPRP N-terminal and LCE C-terminal like protein)
- ENPP1 (ectonucleotide pyrophosphatase/phosphodiesterase 1)
- MELK (maternal embryonic leucine zipper kinase)
- CD320 (CD320 molecule)
- NUS1P3 (NUS1 pseudogene 3)
- EML3 (EMAP like 3)
- STAT5B (signal transducer and activator of transcription 5B)
- HLA-DRA (major histocompatibility complex, class II, DR alpha)
- SKP1 (S-phase kinase associated protein 1)
- BTD (biotinidase)
- CRTAP (cartilage associated protein)
- GABRA4 (gamma-aminobutyric acid type A receptor subunit alpha4)
- LPGAT1 (lysophosphatidylglycerol acyltransferase 1)
- TP53BP1 (tumor protein p53 binding protein 1)
- ALOX5AP (arachidonate 5-lipoxygenase activating protein)
- APAF1 (apoptotic peptidase activating factor 1)
- SERPINA6 (serpin family A member 6)
- CDC14B (cell division cycle 14B)
- COPS7B (COP9 signalosome subunit 7B)
- ASS1 (argininosuccinate synthase 1)
- CCND3 (cyclin D3)
- BTN3A1 (butyrophilin subfamily 3 member A1)
- PPP1R17 (protein phosphatase 1 regulatory subunit 17)
- FUBP1 (far upstream element binding protein 1)
- DDX3X (DEAD-box helicase 3 X-linked)
- CD58 (CD58 molecule)
- DPM3 (dolichyl-phosphate mannosyltransferase subunit 3, regulatory)
- DDX19A (DEAD-box helicase 19A)
- DRD2 (dopamine receptor D2)
- ANAPC5 (anaphase promoting complex subunit 5)
- ATP5MJ (ATP synthase membrane subunit j)
- ECPAS (Ecm29 proteasome adaptor and scaffold)
- AKR7A3 (aldo-keto reductase family 7 member A3)
- MAPKAPK2 (MAPK activated protein kinase 2)
- BBLN (bublin coiled coil protein)
- ASB1 (ankyrin repeat and SOCS box containing 1)
- ACTL7A (actin like 7A)
- BCL7C (BAF chromatin remodeling complex subunit BCL7C)
- NGRN (neugrin, neurite outgrowth associated)
- KAZN (kazrin, periplakin interacting protein)
- CD84 (CD84 molecule)
- ZNF274 (zinc finger protein 274)
